Gene set: Fludrocortisone Acetate-125 mg/kg in CMC-Rat-Kidney-5d
Species: Rattus norvegicus
Database: Enrichr library DrugMatrix
Set type: genes differentially expressed in rat or human cells and tissues after a compound
Resource: https://ntp.niehs.nih.gov/drugmatrix/

Up-regulated or higher (289):
Psmc1, Gclm, Atp5pb, Hnmt, Ephx2, Cisd1, Nlrp6, Rhcg, Rab5if, Arfgap3, Dmgdh, Fkbp5, Btbd2, Slc7a9, Rps20, Bsg, Tmem252, Adh1c, Cox7b, Nit2, Use1, Ube2j2, Creld2, Tmed10, Ces1c,
Xylt1, Nsa2, Copg1, G0s2, Folr1, Gal, Tmed2, Dcn, Kti12, Mgp, Copz1, Psma6, Cstb, Csrp1, Tceal9, Cryab, RGD1564906, Epcam, Wfdc2, Ndufb5, Ivns1abp, Mrpl16, Igfbp3, Hprt1, Hsd11b2,
Pck1, Gsta2, Pebp1, Atp5mc1, Slc2a2, Odc1, Sts, Stat3, Apoe, Smim7, Gp2, Atp5mc3, Egln1, Pdzk1ip1, Ldhal1, Retsat, Gars1, Lsr, Slc27a2, Echs1, Fmo1, Mif, Prss8, Dusp7, Ctsh,
Psmc2, Idh3g, Spp2, Rpl10, Fmo3, Arf4, Hspa8, Acp2, Fahd1, Rack1, Pbld1, Abhd14b, Khk, P4hb, Csad, Vkorc1, Gstm1, Gsta3, Psma5, Etf1, Tubb4b, Acad8, Pnp, Psma1, Cyp4a8, Ftcd,
Rpl23, Arg2, Oxa1l, Dab2ip, Plekhb2, Vmp1, Psme4, RGD1561181, Cox5a, Glul, Dnajb9, Ppp2r1b, Uso1, Gamt, Nupr1, Mrps12, H1f0, Tfrc, Tmem248, Fhl1, Pld1, Comt, Rab11a, Abcc4, Pdia4,
Fahd2a, Proc, Calb1, Ak3, Selenop, Dst, Pgam1, Sephs2, Slc25a3, Tspan8, Uap1l1, Eef1b2, Nup214, Slc22a19, Gnmt, Ankrd37, Pdk2, Tgoln2, Ppp1cc, Slco1a1, Mgst1, Cth, Rps19, Wls, Slc22a1,
Rpl10a, Ezr, Eps8, Cubn, Ppp2ca, Etnk1, Hadh, Stard10, Gstp1, Ldhb, Ca2, Slco1a8, Ptgds, Sypl1, Jagn1, Serping1, Cops4, Exosc4, Ndfip1, Tns1, Ranbp1, Hnrnpf, Dpp4, Cipc, Pttg1ip,
Nat8f3, Acaa2, Cycs, Tmem50b, Prodh1, Cd63, Nedd8, Spcs3, Jade1, Rfk, Eif2s1, Arrdc1, Trak1, Trim28, Grn, Nr1h4, Gda, Slc25a4, Ugp2, Ldha, Wbp1l, Hspe1, Sds, Mpp1, Nr1d2,
Lama1, Dio1, Ahcy, Slc37a4, Chd1l, Rab11fip5, Nherf1, RGD1565889, C1qbp, Rps6, Ppp3r1, Acaa1b, Fbp1, Dsp, Ak4, Sult1a1, Nop53, Bzw1, Lamp1, Ube2b, Slc3a2, Nudt16l1, Enpep, Bri3, Srm,
Suclg1, Calm3, Pnpla2, LOC679725, Crem, Hpn, Hacl1, Cdv3l1, Eif4a1, Slc6a18, Herpud1, Atp6ap2, Slc44a4, Slc7a7, Golga7, Osgin1, Prdx2, Ctsd, Pts, Ltap1, Sptbn1, Hnrnpa1, Cxcl10, Rpl12, Mccc1,
Tagln, Slc7a12, Pyroxd2, Atp5mc2, Rpsa, Tpt1, Glmp, Gdi2, Gss, Slc3a1, Itgb1, Npc2, Acss2, Cldn3, Klk1b3, Psmb3, Tspan3, Rpl39, Gnpnat1, Slc25a33, Raly, Rps15, Stradb, Hspa5, Tst,
HIST1H4B, Sdhb, Npm1, Dgat2, Gramd1b, Sephs1, Rheb, Lamp2, Gatm, Plpp3, Atp5po, Dstn, Pxmp4

Down-regulated or lower (311):
Aadat, Abca2, Acadl, Acadm, Acadvl, Acat1, Acox1, Acsm2, Acta2, Acy1, Acyp1, Adora3, Agxt2, Aif1, Akr1b1, Alas2, Aldh3a2, Aldh6a1, Amfr, Ankrd10, Anp32a, Anp32e, Anpep, Apoo, Arf5,
Arl2bp, Aspa, Atp1b1, Atp2b1, Atp5f1a, Atp5mf, Atrnl1, Babam2, Bag3, Bckdhb, Bdh2, Bkgd, Bmal1, Bnip3l, Btbd1, Btf3, Btg2, C18h18orf32, C5h1orf210, Ca3, Calml4, Camk2n1, Canx, Capn15, Carhsp1,
Cavin3, Ccdc80, Ccl6, Ccng1, Cd53, Cd74, Cdc50a, Cdip1, Cela1, Cfl1, Cggbp1, Chchd3, Chst10, Cidea, Ckap5, Clk4, Clp1, Cltrn, Cnn3, Cnot8, Cnpy3, Coa5, Col4a1, Col6a3, Cox19,
Cpeb4, Crat, Crb3, Crocc, Crym, Cryz, Ctbp1, Cuta, Cx3cl1, Cxcl12, Cxcl16, Cyb5a, Dao, Dcxr, Ddc, Ddit4l, Depp1, Dlat, Dock8, Dpagt1, Dus1l, Dusp11, Echdc1, Echdc2, Eln,
Esd, Espn, Etfb, Fads1, Fbln5, Fth1, Furin, Fxyd2, G6pc1, Gclc, Glb1, Glod5, Gng13, Gpm6a, Gpx3, Grhpr, Gstt3, Guk1, Hadhb, Hao2, Hmga2, Hmgn1, Hnrnpm, Hrg, Hsbp1,
Hspa4, Iah1, Id2, Id3, Igfbp5, Immt, Inhbe, Inmt, Ip6k1, Irf2bpl, Isoc2b, Ivd, Kank1, Kat2b, Kcna2, Kiaa1191, Kifc1, Kmo, Kmt5a, L3hypdh, Lage3, Lgals3bp, LOC100910973, LOC103690178, LOC302085,
LOC685548, LOC690109, Lrpap1, Ltbp4, Luc7l2, Lypla1, Lyplal1, Lyz2, Map4k3, Marchf6, Marcks, Mcrip2, Mdh2, Mesd, Mmp2, Mpc1, Mrfap1, Mrps5, Mrps7, Msrb1, Mtarc2, Ncbp1, Ndrg1, Ndufa3, Ndufa5,
Ndufb8, Ndufs2, Ndufs6, Nek7, Nid2, Nipsnap1, Nisch, Nlgn2, Nme2, Nptxr, Nrep, Ntmt1, Nudt4, Pabir1, Pah, Pamr1, Pcca, Pccb, Pcolce, Pdcd6ip, Pecr, Perp, Pex13, Pfdn5, Pgcka1,
Pitpnb, Plaa, Plaat3, Pmpca, Pnrc1, Popdc2, Ppfibp1, Ppp1r1a, Ppp2cb, Prc1, Prlr, Prodh2, Prph, Psat1, Psme1, Psph, PTHR1, Rab17, Rab29, Rab5a, Ran, Rbp1, Ren, Rida, Rin2,
Rpl29, Rpl32, Rpl35a, Rpl6, Rps10, Rps17, Rps3a, RT1-Da, RT1-DMb, S100a16, S100a4, Sat2, Sccpdh, Scn4a, Scnm1, Sdcbp, Sec11a, Selenof, Selenoh, Septin4, Serp1, Sert1, Skap2, Slc17a5, Slc19a1,
Slc22a12, Slc25a10, Slc25a45, Slc29a3, Slc31a2, Slc35b3, Slc39a8, Slc45a3, Slc4a4, Smad5, Smagp, Snw1, Sorbs1, Sostdc1, Sparc, Sparcl1, Srrm2, Srsf11, Stmn1, Stmp1, Stx7, Sub1, Sult1c2a, Tacr1, Taldo1,
Tcp1, Tff3, Thnsl2, Tln1, Tmem14c, Tmem176a, Tmem256, Tmem50a, Tmpo, Tnc, Tpcn1, Tspan12, Txn1, Tyrobp, Ubl3, Ucp1, UGT1A6, Umod, Upb1, Uqcc2, Uqcrc2, Uqcrh, Vdac2, Vdac3, Vegfa,
Vim, Vps29, Vps51, Wbp2, Wipf1, Xylb, Ybx1, Yipf1, Zfp36, Zfp36l1, Zfyve21
